Organism: Homo sapiens
Source: Enrichr library LINCS L1000 Chem Pert
Set type: genes differentially expressed after treatment with a drug or compound
Resource: https://clue.io/

Up-regulated or higher (46):
ADH5, ALDOB, AMDHD2, AMZ2, ANK1, ANKRD12, APBB2, APEH, APOA1, ARL3, ASPH, ATP2B1, B3GALT1, BAG4, BNC2, C2orf68, CASKIN2, CCZ1, CD81, CDHR1, CEP76, CLN3, CRB1, DNAI2, ENDOU,
EP300, ERGIC3, HDGFL3, KANSL1L, KCND3, LOC100170939, LOXL1, LYRM1, MBNL2, METTL4, NOC2L, PROS1, PTK2B, RPAP1, SH3BP5, SYNGR3, USP14, ZNHIT3, ZWILCH, ZWINT, ZXDB

Down-regulated or lower (12):
COX7C, ATP8B2, MTCL1, ARFIP2, MCTP1, MBD3, BEX4, ANAPC5, CDK10, ECEL1, CPA2, TBPL1

Gene list: CPC006 MCF7 6H-nsc 95397-10.0
